CPC006 PL21 6H-tg101348-11.1
Homo sapiens, Enrichr library LINCS L1000 Chem Pert

Set type: genes differentially expressed after treatment with a drug or compound
Resource: https://clue.io/

Up-regulated or higher (103):
- A4GALT (alpha 1,4-galactosyltransferase (P1PK blood group))
- ABR (ABR activator of RhoGEF and GTPase)
- AHCYL2 (adenosylhomocysteinase like 2)
- ALDH7A1 (aldehyde dehydrogenase 7 family member A1)
- ALDOA (aldolase, fructose-bisphosphate A)
- ALG12 (ALG12 alpha-1,6-mannosyltransferase)
- ALOX5AP (arachidonate 5-lipoxygenase activating protein)
- ANKRA2 (ankyrin repeat family A member 2)
- AP3S2 (adaptor related protein complex 3 subunit sigma 2)
- APIP (APAF1 interacting protein)
- APMAP (adipocyte plasma membrane associated protein)
- ARHGAP28 (Rho GTPase activating protein 28)
- ARHGDIA (Rho GDP dissociation inhibitor alpha)
- ATP6V1E1 (ATPase H+ transporting V1 subunit E1)
- AURKA (aurora kinase A)
- BCL7C (BAF chromatin remodeling complex subunit BCL7C)
- BMP10 (bone morphogenetic protein 10)
- C1orf116 (chromosome 1 open reading frame 116)
- C1orf35 (chromosome 1 open reading frame 35)
- CA12 (carbonic anhydrase 12)
- CAPN10 (calpain 10)
- CCDC6 (coiled-coil domain containing 6)
- CCND2 (cyclin D2)
- CD24 (CD24 molecule)
- CD8B (CD8 subunit beta)
- CDC14B (cell division cycle 14B)
- CEP104 (centrosomal protein 104)
- CHRNG (cholinergic receptor nicotinic gamma subunit)
- CIZ1 (CDKN1A interacting zinc finger protein 1)
- CLEC16A (C-type lectin domain containing 16A)
- CLEC4A (C-type lectin domain family 4 member A)
- CLTA (clathrin light chain A)
- COPS8 (COP9 signalosome subunit 8)
- CRISP1 (cysteine rich secretory protein 1)
- CSNK1A1 (casein kinase 1 alpha 1)
- CUL4B (cullin 4B)
- CXCL5 (C-X-C motif chemokine ligand 5)
- CYP51A1 (cytochrome P450 family 51 subfamily A member 1)
- DAPK1 (death associated protein kinase 1)
- DCAF11 (DDB1 and CUL4 associated factor 11)
- DDB2 (damage specific DNA binding protein 2)
- DENR (density regulated re-initiation and release factor)
- DKK3 (dickkopf Wnt signaling pathway inhibitor 3)
- DLEC1 (DLEC1 cilia and flagella associated protein)
- DMPK (DM1 protein kinase)
- DPM2 (dolichyl-phosphate mannosyltransferase subunit 2, regulatory)
- DYRK2 (dual specificity tyrosine phosphorylation regulated kinase 2)
- DYSF (dysferlin)
- EGFR (epidermal growth factor receptor)
- EI24 (EI24 autophagy associated transmembrane protein)
- ELF5 (E74 like ETS transcription factor 5)
- EPOR (erythropoietin receptor)
- ERBB3 (erb-b2 receptor tyrosine kinase 3)
- ETV2 (ETS variant transcription factor 2)
- FBXL12 (F-box and leucine rich repeat protein 12)
- FER1L4 (fer-1 like family member 4 (pseudogene))
- FOSL2 (FOS like 2, AP-1 transcription factor subunit)
- FZD1 (frizzled class receptor 1)
- GMDS (GDP-mannose 4,6-dehydratase)
- GNAI3 (G protein subunit alpha i3)
- GYS1 (glycogen synthase 1)
- H2BC4 (H2B clustered histone 4)
- HIGD1B (HIG1 hypoxia inducible domain family member 1B)
- HIGD2A (HIG1 hypoxia inducible domain family member 2A)
- HUNK (hormonally up-regulated Neu-associated kinase)
- HUS1 (HUS1 checkpoint clamp component)
- IFT122 (intraflagellar transport 122)
- IGHM (immunoglobulin heavy constant mu)
- INKA2 (inka box actin regulator 2)
- INPP5D (inositol polyphosphate-5-phosphatase D)
- ITGB5 (integrin subunit beta 5)
- KAT8 (lysine acetyltransferase 8)
- KCNJ12 (potassium inwardly rectifying channel subfamily J member 12)
- KLF9 (KLF transcription factor 9)
- KLHL26 (kelch like family member 26)
- MAP7D1 (MAP7 domain containing 1)
- MBD3 (methyl-CpG binding domain protein 3)
- MEAK7 (MTOR associated protein MEAK7)
- MFF (mitochondrial fission factor)
- MKNK1 (MAPK interacting serine/threonine kinase 1)
- MPIG6B (megakaryocyte and platelet inhibitory receptor G6b)
- MTMR1 (myotubularin related protein 1)
- MYC (MYC proto-oncogene, bHLH transcription factor)
- NRCAM (neuronal cell adhesion molecule)
- NTRK2 (neurotrophic receptor tyrosine kinase 2)
- ODR4 (odr-4 GPCR localization factor homolog)
- P4HA2 (prolyl 4-hydroxylase subunit alpha 2)
- PLEKHH3 (pleckstrin homology, MyTH4 and FERM domain containing H3)
- PMAIP1 (phorbol-12-myristate-13-acetate-induced protein 1)
- RAB3GAP2 (RAB3 GTPase activating non-catalytic protein subunit 2)
- RAD50 (RAD50 double strand break repair protein)
- RASL12 (RAS like family 12)
- RETREG2 (reticulophagy regulator family member 2)
- SMC1A (structural maintenance of chromosomes 1A)
- SYTL2 (synaptotagmin like 2)
- SZRD1 (SUZ RNA binding domain containing 1)
- TAF1A (TATA-box binding protein associated factor, RNA polymerase I subunit A)
- TAF4 (TATA-box binding protein associated factor 4)
- TRIM13 (tripartite motif containing 13)
- VWA7 (von Willebrand factor A domain containing 7)
- WSB1 (WD repeat and SOCS box containing 1)
- XK (X-linked Kx blood group antigen, Kell and VPS13A binding protein)
- ZNF329 (zinc finger protein 329)

Down-regulated or lower (71):
- ACKR1 (atypical chemokine receptor 1 (Duffy blood group))
- ACTR2 (actin related protein 2)
- ADCY2 (adenylate cyclase 2)
- ADGRB1 (adhesion G protein-coupled receptor B1)
- AKR7A3 (aldo-keto reductase family 7 member A3)
- ALX3 (ALX homeobox 3)
- AQP1 (aquaporin 1 (Colton blood group))
- ARF1 (ARF GTPase 1)
- ARID5A (AT-rich interaction domain 5A)
- ARL6IP1 (ARL6 interacting reticulophagy regulator 1)
- ARL6IP4 (ARF like GTPase 6 interacting protein 4)
- ASRGL1 (asparaginase and isoaspartyl peptidase 1)
- ATXN10 (ataxin 10)
- ATXN7L1 (ataxin 7 like 1)
- B4GALT4 (beta-1,4-galactosyltransferase 4)
- BAHD1 (bromo adjacent homology domain containing 1)
- BCAR3 (BCAR3 adaptor protein, NSP family member)
- CD58 (CD58 molecule)
- CDC42EP2 (CDC42 effector protein 2)
- CDH19 (cadherin 19)
- CDH4 (cadherin 4)
- CDHR1 (cadherin related family member 1)
- CDK1 (cyclin dependent kinase 1)
- CDK19 (cyclin dependent kinase 19)
- CHD7 (chromodomain helicase DNA binding protein 7)
- CLTB (clathrin light chain B)
- COBLL1 (cordon-bleu WH2 repeat protein like 1)
- CORIN (corin, serine peptidase)
- CPA4 (carboxypeptidase A4)
- CPNE6 (copine 6)
- CROCC (ciliary rootlet coiled-coil, rootletin)
- CYLD (CYLD lysine 63 deubiquitinase)
- DDR1 (discoidin domain receptor tyrosine kinase 1)
- DNAJC9 (DnaJ heat shock protein family (Hsp40) member C9)
- DOCK9 (dedicator of cytokinesis 9)
- DPF2 (double PHD fingers 2)
- DPP6 (dipeptidyl peptidase like 6)
- FEV (FEV transcription factor, ETS family member)
- FGA (fibrinogen alpha chain)
- FLNB (filamin B)
- FTSJ1 (FtsJ RNA 2'-O-methyltransferase 1)
- FXR2 (FMR1 autosomal homolog 2)
- GATA3 (GATA binding protein 3)
- GNG13 (G protein subunit gamma 13)
- ITSN1 (intersectin 1)
- KLHL21 (kelch like family member 21)
- LOC100499177
- LPGAT1 (lysophosphatidylglycerol acyltransferase 1)
- MACF1 (microtubule actin crosslinking factor 1)
- MBD2 (methyl-CpG binding domain protein 2)
- MTERF3 (mitochondrial transcription termination factor 3)
- NCK2 (NCK adaptor protein 2)
- NRAS (NRAS proto-oncogene, GTPase)
- OTOF (otoferlin)
- PDCL (phosducin like)
- PIK3C3 (phosphatidylinositol 3-kinase catalytic subunit type 3)
- PYGL (glycogen phosphorylase L)
- QTGAL (queuosine-tRNA galactosyltransferase)
- RBMS1 (RNA binding motif single stranded interacting protein 1)
- RRP1B (ribosomal RNA processing 1B)
- SMARCC1 (SWI/SNF related BAF chromatin remodeling complex subunit C1)
- SMNDC1 (survival motor neuron domain containing 1)
- TARBP1 (tRNA guanosine 2 -O-methyltransferase TARBP1)
- TMEM242 (transmembrane protein 242)
- UBE3C (ubiquitin protein ligase E3C)
- XBP1 (X-box binding protein 1)
- ZBTB3 (zinc finger and BTB domain containing 3)
- ZMYM2 (zinc finger MYM-type containing 2)
- ZNF821 (zinc finger protein 821)
- ZNF83 (zinc finger protein 83)
- ZNF862 (zinc finger protein 862)
